Organism: Homo sapiens
Source: Enrichr library LINCS L1000 Chem Pert
Set type: genes differentially expressed after treatment with a drug or compound
Resource: https://clue.io/

Up-regulated or higher (51):
ACAA2 ADAM17 ADCY9 AGPAT1 AKAP13 ANGEL2 ANK1 ARHGAP19 BHMT2 CDKL3 COCH COPZ1 DPT ECPAS HAVCR1 HBS1L HSPA1L HSPG2 IFNGR1 IGF2R IGFALS IL17RC ITPR2 KCNMA1 KLHL20
L1CAM LAMA1 LGALS4 MAP4K1 MSX1 MTMR7 NBR1 NPAS2 NPY NR3C1 NR3C2 NRXN2 NTS P2RY14 P2RY2 PCGF1 PRAMEF11 PRAMEF12 RAB3GAP2 RGS9 ST7 TCF3 TGM2 WFDC8 XIST
ZSCAN32

Down-regulated or lower (120):
- HFE (homeostatic iron regulator)
- IGHM (immunoglobulin heavy constant mu)
- DPF2 (double PHD fingers 2)
- BNIP3L (BCL2 interacting protein 3 like)
- GZMB (granzyme B)
- DEPDC1 (DEP domain containing 1)
- DNAI2 (dynein axonemal intermediate chain 2)
- JPT2 (Jupiter microtubule associated homolog 2)
- ANKRD36BP2 (ankyrin repeat domain 36B pseudogene 2)
- CCN2 (cellular communication network factor 2)
- CCND3 (cyclin D3)
- GSK3A (glycogen synthase kinase 3 alpha)
- NREP (neuronal regeneration related protein)
- AP3S2 (adaptor related protein complex 3 subunit sigma 2)
- CARMIL1 (capping protein regulator and myosin 1 linker 1)
- TMCO1 (transmembrane and coiled-coil domains 1)
- ADAM10 (ADAM metallopeptidase domain 10)
- OXCT1 (3-oxoacid CoA-transferase 1)
- ATXN7L1 (ataxin 7 like 1)
- CTTN (cortactin)
- ARRB2 (arrestin beta 2)
- MACF1 (microtubule actin crosslinking factor 1)
- TOMM70 (translocase of outer mitochondrial membrane 70)
- CTRL (chymotrypsin like)
- GYS1 (glycogen synthase 1)
- C3 (complement C3)
- EEF1D (eukaryotic translation elongation factor 1 delta)
- SMNDC1 (survival motor neuron domain containing 1)
- CCL25 (C-C motif chemokine ligand 25)
- NNT (nicotinamide nucleotide transhydrogenase)
- HSPH1 (heat shock protein family H (Hsp110) member 1)
- OGFOD3 (2-oxoglutarate and iron dependent oxygenase domain containing 3)
- BHLHE40 (basic helix-loop-helix family member e40)
- CALM1 (calmodulin 1)
- HBS1L (HBS1 like translational GTPase)
- EXOC3 (exocyst complex component 3)
- AUP1 (AUP1 lipid droplet regulating VLDL assembly factor)
- DOC2B (double C2 domain beta)
- LPGAT1 (lysophosphatidylglycerol acyltransferase 1)
- SH3BP5 (SH3 domain binding protein 5)
- AMACR (alpha-methylacyl-CoA racemase)
- CEP131 (centrosomal protein 131)
- ANXA11 (annexin A11)
- GOLGA2 (golgin A2)
- CA4 (carbonic anhydrase 4)
- STAT5B (signal transducer and activator of transcription 5B)
- CHMP6 (charged multivesicular body protein 6)
- C2 (complement C2)
- KLHL21 (kelch like family member 21)
- HCG4 (HLA complex group 4)
- CD86 (CD86 molecule)
- CENPC (centromere protein C)
- ABCA6 (ATP binding cassette subfamily A member 6)
- HIF1AN (hypoxia inducible factor 1 subunit alpha inhibitor)
- ANGPTL2 (angiopoietin like 2)
- ADK (adenosine kinase)
- AURKA (aurora kinase A)
- CAT (catalase)
- LYRM1 (LYR motif containing 1)
- RECK (reversion inducing cysteine rich protein with kazal motifs)
- ANKRD2 (ankyrin repeat domain 2)
- SLC25A14 (solute carrier family 25 member 14)
- CD7 (CD7 molecule)
- MTERF3 (mitochondrial transcription termination factor 3)
- CYLD (CYLD lysine 63 deubiquitinase)
- DNALI1 (dynein axonemal light intermediate chain 1)
- CCHCR1 (coiled-coil alpha-helical rod protein 1)
- ZNF586 (zinc finger protein 586)
- CCL5 (C-C motif chemokine ligand 5)
- BSPRY (B-box and SPRY domain containing)
- CIB2 (calcium and integrin binding family member 2)
- ARPC2 (actin related protein 2/3 complex subunit 2)
- ELAC1 (elaC ribonuclease Z 1)
- C10orf95 (chromosome 10 open reading frame 95)
- EGFR (epidermal growth factor receptor)
- APEH (acylaminoacyl-peptide hydrolase)
- ZNF451 (zinc finger protein 451)
- JMJD6 (jumonji domain containing 6, arginine demethylase and lysine hydroxylase)
- AMDHD2 (amidohydrolase domain containing 2)
- ARPP19 (cAMP regulated phosphoprotein 19)
- GABRA4 (gamma-aminobutyric acid type A receptor subunit alpha4)
- KAT6A (lysine acetyltransferase 6A)
- HROB (homologous recombination factor with OB-fold)
- DICER1 (dicer 1, ribonuclease III)
- AKR1C1 (aldo-keto reductase family 1 member C1)
- SOX11 (SRY-box transcription factor 11)
- GYPA (glycophorin A (MNS blood group))
- NUP93 (nucleoporin 93)
- BAZ2A (bromodomain adjacent to zinc finger domain 2A)
- SESN1 (sestrin 1)
- EHMT1 (euchromatic histone lysine methyltransferase 1)
- HDAC6 (histone deacetylase 6)
- EML3 (EMAP like 3)
- DDX19A (DEAD-box helicase 19A)
- CASP3 (caspase 3)
- DCAF6 (DDB1 and CUL4 associated factor 6)
- MAPKAPK2 (MAPK activated protein kinase 2)
- CXCR4 (C-X-C motif chemokine receptor 4)
- EIF4EBP2 (eukaryotic translation initiation factor 4E binding protein 2)
- EPHA3 (EPH receptor A3)
- HAND2 (heart and neural crest derivatives expressed 2)
- COPS7A (COP9 signalosome subunit 7A)
- ASMT (acetylserotonin O-methyltransferase)
- AQP1 (aquaporin 1 (Colton blood group))
- ARID5B (AT-rich interaction domain 5B)
- GATA3 (GATA binding protein 3)
- GALNT2 (polypeptide N-acetylgalactosaminyltransferase 2)
- ABCA5 (ATP binding cassette subfamily A member 5)
- BABAM2 (BRISC and BRCA1 A complex member 2)
- CLDN7 (claudin 7)
- GNPDA1 (glucosamine-6-phosphate deaminase 1)
- CD163 (CD163 molecule)
- GJB1 (gap junction protein beta 1)
- ABCF1 (ATP binding cassette subfamily F member 1)
- ALX3 (ALX homeobox 3)
- HS3ST1 (heparan sulfate-glucosamine 3-sulfotransferase 1)
- DDX3X (DEAD-box helicase 3 X-linked)
- HIKESHI (heat shock protein nuclear import factor hikeshi)
- PRR7 (proline rich 7, synaptic)
- ANXA4 (annexin A4)

Gene list: CPC012 PC3 24H-BRD-K72238567-10.0
